Set: EGFR
Species: Homo sapiens
Database: Harmonizome dataset LINCS L1000 CMAP CRISPR Knockout Consensus Signatures
Description: epidermal growth factor receptor. The protein encoded by this gene is a transmembrane glycoprotein that is a member of the protein kinase superfamily. This protein is a receptor for members of the epidermal growth factor family. EGFR is a cell surface protein that binds to epidermal growth factor. Binding of the protein to a ligand induces receptor dimerization and tyrosine autophosphorylation and leads to cell proliferation. Mutations in this gene are associated with lung cancer. Multiple alternatively spliced transcript variants that encode different protein isoforms have been found for this gene. [provided by RefSeq, Jul 2010] (NCBI Entrez Gene Database, 1956)
Link: https://ncbi.nlm.nih.gov/gene/1956
Set type: gene perturbation
Association: gene-gene associations by differential expression of gene A following perturbation of gene B
Measurement: gene expression by L1000 assay

Increased expression (249):
HSPB1, HSPA1A, IFI27, BIK, RGCC, SPINK1, KRT7, S100P, TSPAN8, XIC, DIPK1A, KRT19, IL32, C1S, ATF3, JUNB, MVP, PERP, SULT1C2, GPRC5A, MAGEA3, CDKN1A, MMP7, PPP1R15A, LGALS3BP,
DKK1, TNFSF10, ELF3, ALDH3A1, AQP3, CSTA, FOLR1, YBX3, GSTP1, DRAM1, ITGB4, CCL20, MSMB, RBM47, BCL3, MME, TMEM176B, KRT14, SPRED2, POLDIP2, MBOAT7, H2BC5, ALDH3B1, SERPINB5, HMGCS2,
ALOX5, ALDH1A1, CYP1B1, TNFRSF21, TNFAIP2, GALNT3, JAK1, E2F2, KRT18, SERPING1, ARHGEF3, PSCA, CRYAB, KLK10, C3, SCEL, DUSP5, HSPA2, SIK1, CFB, ASNS, EGR1, CEMIP, KRT13, STAT1,
CXCL10, FADS3, SOX4, S100A10, COPS7A, WWC1, RELB, MAGEA12, KRT17, DNAJA1, AKR1C2, KPNA4, AKR1C3, AKR1B10, JPT1, NEU1, MLF2, DEFB1, ABHD4, HMOX1, CALB1, BAG3, KRT15, FGD6, KLK11,
CD9, SPR, AZGP1, PLXNB2, CAPG, MYBPC1, ISG20, ZBED2, CXCL5, EMP1, TRIM22, KLF4, IGFBP6, SCNN1A, IFI16, HSPH1, TPM4, TRIM16, PTGES, TAP1, TCL1A, GSTA1, DNAJB2, ZMAT3, ZYX,
CRK, CSTB, DSP, CTSD, BAMBI, ADAMTS5, MET, BCL2L1, KRT8, H2AC6, ALDH8A1, GADD45A, NFKBIA, PMAIP1, HLA-B, LGALS4, BHMT2, ETHE1, CLDN7, IRS2, GADD45B, TUBB2A, LAMA3, CRYBG1, ATF4,
LGALS3, UBE2L6, IGFBP2, IFI30, ADAM10, GABRP, SERPINB2, SINHCAF, LOC105375355, RRAD, FXYD2, GOLT1B, OXTR, DEPP1, LHFPL6, RNF167, TNFSF9, MAPK13, GRN, P4HA2, BTG2, TFRC, DRC9, SLPI, TRAK1,
RALBP1, SAT1, EPS8L2, TSPO, PRDX1, ST8SIA1, TM9SF3, HSPA4L, SPRR3, TNFRSF1A, TNFAIP3, AGR2, ARHGAP12, TNNC1, NMD3, TRIP6, MSLN, CHAC1, GAB2, TM4SF4, EIF6, TSPAN1, ZDHHC6, TMEM176A, FLRT3,
DUSP14, MAP4K4, CTSB, YES1, PHLDA1, TNIP1, PPM1A, KMO, ENPEP, SAMD9, HTR2B, UBA1, CYTH2, LASP1, HECA, CNTN1, SLC18A1, FDXR, EPCAM, NCK1, GAREM1, AKR1C1, OSBPL9, WNK1, LAMB3,
CYP24A1, HNRNPF, KCNJ16, UBE2S, ETNK1, NT5C2, SEL1L3, STEAP1, OGA, MYOF, PSMB8, SIRT7, IRF1, SGPP1, KLK6, GBP2, F5, TIMM17B, TGIF1, PALLD, ITGA6, CDK7, CRISPLD2, CDR2L

Decreased expression (250):
RPS4Y1, AKR7A2, CXCL14, ENPP1, LMO3, GPM6B, DEGS1, GREM1, THBS1, ESR1, CRABP1, DNAJA3, DLK1, RNASE1, AKR7A3, PROM1, PDPK1, ATP8A1, TMSB15A, SCG5, PRDX2, HMGB2, SFRP1, ZMIZ1, GSTM3,
ZW10, CDC20, OLFM4, SAMSN1, GUCY1A1, CSGALNACT1, NTRK2, CNPY3, WWTR1, TXNDC9, PDE2A, QKI, PCP4, TNC, NCAM1, NRGN, HMGN2, TIMM22, RNF144A, IDO1, ZG16, FGL2, LDOC1, DNASE1L3, ACKR3,
CD40, TRMT5, BCL11A, NR3C2, CEP15, CLC, NNMT, PDZRN3, IKZF1, PMEL, CLCA1, AQP1, DNMT3A, LGALS1, SRGN, CD302, NVL, STT3A, MCM6, HLA-DPA1, S100A9, CDCA4, RPA3, NUCKS1, LRRC17,
DEFA4, MGP, NAV2, CAMP, NSF, LAMP5, EPHA4, UGT2B17, MYH10, CTSG, HNRNPA3, SLC26A3, H2AZ2, TYRP1, ACAT2, KIF20A, MTR, KDM5D, CPE, AKAP8, SCUBE2, MAD2L1, GFOD3P, TFF3, FST,
MMP1, LIN28A, MDFIC, CCNB2, DMBT1, PPP3CB, NETO2, CEACAM5, LAPTM4B, LSM6, ELOVL6, MICAL2, PPP1CB, PSRC1, CD36, MBD1, EMP2, HADHA, RNASE6, BBX, PLAT, SLC26A2, F2R, SNRNP25, TUBA1A,
OLFM1, COLEC12, COL4A5, CD96, GUCY1B1, RGS4, SRPRA, PIMREG, ARMCX1, PHF20, PMP22, NANOG, CEP70, TMEM45A, BLTP2, EPHB2, CLEC7A, ENC1, PRKDC, DNMT3B, IL13RA2, IARS2, FLNC, SEC23A, ITM2A,
PARM1, NID2, HDAC4, SLC25A15, DHFR, EIF1AY, TIPRL, DCLK1, LORICRIN, NID1, ST6GALNAC2, DIAPH2, TWIST1, WDR7, CCL4, TXNIP, ATRAID, LRIG1, GPA33, SEMA4C, FAM162A, DCT, MRTFB, SACS, CSF2RB,
PPT1, HPF1, RSBN1, SLC25A24, ANKS1A, SIDT2, AKR1B1, STAU2, TMEM158, GNMT, SCGB2A2, LOX, BNC2, CDSN, PBX1, MAF, KLRB1, LRP8, HELLS, BRCA1, POLR3K, BNIP3, LOXL2, NR1D2, GUCA2A,
CPQ, SLC37A4, APOBEC3G, LTBP1, ACOX2, MUC2, MDC1, HNRNPL, DHCR7, JADE1, FASN, CLU, TRPS1, GLIPR1, TACC1, SORD, SFN, SAP30, GINS1, DDX60, EOGT, HMMR, PPP3CA, EIF4E, MFAP2,
KLHL23, DNAAF5, PPA2, GIMAP6, CD209, FCGR3B, BCL2A1, SV2A, RPIA, ADGRA3, ITGAE, RAPGEF5, TIMP3, FANCL, TMBIM4, DLGAP5, DSC1, CDKN2C, MEF2C, MTARC1, GFOD1, PRKACB, THBD, HAL, NELL2
